# Bezafibrate-617 mg/kg in Corn Oil-Rat-Liver-3d

Organism: Rattus norvegicus
Source: Enrichr library DrugMatrix
Set type: genes differentially expressed in rat or human cells and tissues after a compound
Resource: https://ntp.niehs.nih.gov/drugmatrix/

Up-regulated or higher (308):
Psmc4, Chpt1, Cpt1b, Acads, Pbld1, Asic3, Selenof, Ywhah, Adh1c, Slc22a7, Acox1, Fasn, Snrpel1, C17h6orf62-ps1, Abcd3, Commd8, Pcbp1, Chordc1, Txn1, Enc1, Tmem205, Acbd6, Ugdh, Me1, Rps8,
Vdac3, Chmp5, Adh4, Mrps33, Cyp7a1, Atp5mf, Samm50, Orm1, Sdf4, Hikeshi, Atp5f1a, LOC120102456, Auh, Cyp2j3, Clu, Mvd, Itpa, St3gal6, Arpin, Bex3, Fads2, Pold4, Acsl3, RGD1564906, Msrb1,
Kcna2, Ndufa3, Pacc1, Cela1, Itih3, Aqp7, Pdcd2, Cacna2d3, Cstb, Acly, Eif3h, Rps5, Ubqln1, Erlin1, Cpt1a, Slc16a1, Timm10b, Rpl32, Psme2, Lhpp, Sult1e1, Suclg1, Acadl, Mrps23, Psmb7,
Bcap31, Tmem11, Nr1h3, Chkb, Cyp3a23-3a1, Pccb, Nupr1, Mgmt, Ndufs2, Adtrp, Glyatl2, Hadhb, Lias, Eif2s2, Mrpl17, Pex11a, Hsd17b2, Tmem256, Bbs2, Mrpl11, Acadvl, Idi1, Grhpr, Ndufb5, Park7,
Ciao2b, Ran, Cyp17a1, Pnpla2, Atp5mc3, Tpt1, Cpt2, Ndufb7, Nedd8, Psmc1, Vdac2, Crot, Gsta3, C5h1orf50, Rpl23, Immt, Mrps14, Pmvk, Dnaja2, Rpsa, Etfb, RGD1565157, Mgst1, Rnf7, Psma5,
Dhrs7, Atp5mc1, Chchd3, Retsat, Pxmp2, Afg3l2, Pdk4, Rpl10a, Hsd17b10, Ndufaf8, Timm10, Tbca, Perp, Ndufb8, Tmem183a, Coq3, Eci3, Acadm, Hexa, Psmb4, Grpel1, Atp5f1c, Hacl1, Cxcl9, Fbxw5,
Cmbl, Cidea, Smpdl3a, Snw1, Tprg1l, Timm13, Adi1, Eif2s1, Acsl1, Fcgrt, Fahd2a, Hnrnpk, Smim26, Acaa2, Esd, Ndufv2, Dus1l, Slc27a2, Mbl1, Ybx1, Ndufa10l1, Ephx2, Timm8a1, As3mt, Fth1,
Bckdhb, Hadh, Timm21, Rbbp7, Stmn1, Vps51, Cd36, Psmd6, Mrpl32, Psma4, Psmd13, Hprt1, Txnip, Rbm8a, Nme2, Chchd6, Ldhal1, Aig1, Uqcrc2, Shmt2, Pfkfb1, Glrx3, Guk1, Rpl6, Psmb3,
Hspe1, Mcrip2, Cr1l, Acat1, Hacd2, Tmem150a, Slc25a33, Vrk3, Aldh3a2, Btf3, UGT1A6, Zfp354a, Cisd1, Psma6, Rps15, Dhdds, Rbis, Rps20, Pgrmc2, Mrpl21, Gstt3, Rps11, Adhfe1, Gk, Hmgn1,
Psmd2, Acaa1b, Decr1, Ldha, Mterf4, Lactb2, Depp1, Lyplal1, Alas1, Rps7-ps20, Ndufa5, Acsl4, Kgd4, Mrpl15, Mrps12, Cyp51, Tmt1a, Sod2, Rps10, Dph3, Ctsf, Herpud1, Ebpl, Pmpca, Mfn2,
Sub1, Tgoln2, Ehhadh, Fabp7, Slc25a20, Commd6, Hspa8, Ltap1, Timm23, Amfr, Psmb2, Bola1, Fads1, Mrps30, Aifm1, Mrpl41, Sec11c, Cox5a, Sorbs1, Msmo1, Rpl35a, Mrpl30, Atp5po, Rps6, Uqcrh,
Lamtor4, Dnajc15, Tfam, Vnn1, Lamtor2, Use1, Slc4a4, Tcp1, Sod1, Rab5if, Ncl-ps1, Tmem147, Ppcs, Rps19, Ifrd1, Mrps16, Cox7b, Fabp1, Tmem14c, Washc3, Nudt7, Spp2, Pxmp4, Prdx1, Npm1,
Eef1b2, Cox7a2l, Pgcka1, Mrps35, Mrpl16, Churc1, Psma2, Rnaset2

Down-regulated or lower (292):
Abca8a, Abcb11, Abcc2, Abcc6, Abhd14b, Abi1, Acox2, Acy1, Adora3, Ahcy, Ak3, Akr1c14, Akr1d1, Alad, Alb, Alcam, Ang, Apcs, Apoa1, Apoa2, Apoa5, Apoc1, Apoe, Arap1, Arf5,
Arhgef19, Asgr2, Aspg, Atp5mc2, Atp6ap2, Avpr1a, Azgp1, Baat, Bkgd, Btg2, C13h1orf115, C1qa, C1qb, C1qc, C3, C4bpa, C4bpb, C9, Ca3, Ca5a, Canx, Cavin3, Ccdc80, Ccl6, Cd14,
Cd302, Cdc50a, Cdip1, Cdo1, Cfi, Cideb, Clp1, Cmpk1, Comt, Copz1, Cp, Cpb2, Cpeb4, Crb3, Creg1, Crem, Csad, Csrp1, Ctdsp1, Cth, Ctsc, Cxcl12, Cxxc5, Cyb5a, Cyp1a2,
Cyp2c11, Cyp2c22, Cyp2c6, Cyp2f4, Cyp3a18, Cyp4f6, Dcxr, Ddc, Ddx6, Dgat2, Dhtkd1, Dio1, Dlc1, Dmgdh, Dnase1l3, Dpp4, Dpyd, Dpys, Ebp, Echs1, Eef2, Egfr, Eif4g2, Ethe1, F5,
Fah, Fbp1, Fcna, Fetub, Fgb, Fmo1, Fmo3, Fmo5, Fos, Ftcd, G0s2, G6pc1, Gamt, Gbe1, Gc, Gda, Gjb1, Gldc, Glod5, Glul, Gne, Gnmt, Gnpnat1, Gsta2, Gstm1,
Gucy1b2, Haao, Hal, Hao2, Helz2, Hp, Hrg, Hsd17b6, Hspa5, Ibsp, Icam1, Icam2, Id3, Ier2, Igfbp3, Inhbe, Insig2, Isca2, Itih4, Jpt2, Khk, Pnp, Klkb1, Kmo, Lamp2,
Lcat, Lman1, LOC100125365, LOC120101643, Ltbp4, Maob, Map2k5, Marchf6, Mgat4b, Mpc1, Mpst, Msl2, Mst1, Mtarc2, Myh9, Ndufb10, Ndufs7, Nedd4, Nfib, Nherf1, Nipsnap1, Nipsnap3a, Nit2, Nlgn2, Nr1h4,
Nrep, Nsdhl, Nsmaf, Nt5e, Ntmt1, Osgin1, Otc, P4hb, Pabir1, Pah, Papss2, Pck1, Pcsk7, Pdia3, Pdia4, Pdia5, Pecr, Pemt, Pgam1, Pgap2, Pgk1, Pgrmc1, Phb2, Pigr, Pklr,
Plg, Plpp3, Pnrc1, Pon1, Popdc2, Ppa1, Ppif, Ppp1r3c, Ppp2r1b, Proc, Prodh1, Prodh2, Psme1, Pts, Pttg1ip, Rad23b, Rarres2, Rcbtb2, Rdh7, Reln, RGD1565889, Rida, Rmnd5a, Rnase4, Rnf19a,
Rpl10, Rpl12, Rpl39, Rps17, Rps3a, Sat2, Sc5d, Sdf2l1, Sec11a, Sec22b, Selenbp1, Selenop, Serp1, Serpina11, Serpina3c, Serpina3m, Serpina3n, Serpind1, Serping1, Sert1, Sgta, Shfl, Sigmar1, Slc10a1, Slc22a1,
Slc22a18, Slc25a25, Slc25a3, Slc2a2, Slc37a4, Slc38a3, Slc39a8, Slc6a13, Slco1a1, Slco2b1, Smim14, Smpd1, Sparc, Spcs3, Srd5a1, Stac3, Stt3b, SULT1C1, Sult2a1, Tacr1, Thada, Thnsl2, Tmed2, Tmed7, Tmed9,
Tmem176a, Tpcn1, Tram1, Tsc22d1, Tst, Tubb4b, Ugp2, Ugt2b15, Unc5a, Upb1, Uso1, Vkorc1, Vtn, Wbp1l, Zfp36, Zfp36l1, Znrf1
